Organism: Mus musculus
Source: Enrichr library Gene Perturbations from GEO
Set type: genes differentially expressed after knockdown, knockout, mutation or overexpression of the named gene
Resource: http://www.ncbi.nlm.nih.gov/geo/

Up-regulated or higher (277):
0610005C13Rik 1700012I11Rik 1700066C05Rik 1810007D17Rik 2310035P21Rik 2610300A13Rik 2700022O18RIK 2900006B11Rik 2900016J10Rik 2900046B09Rik 2900072N19Rik 2900079G21Rik 3100002H20Rik 4930401B06Rik 4930437M23Rik 4930481A15Rik 4930543E12Rik 4930545L08Rik 4933439N14Rik 5330423I11Rik 5730420F10Rik 6530402F18Rik 6720482G16Rik 9430024F10Rik 9530049O05Rik
Aass Abca3 Abhd12 Abl1 Acaa1a Acad11 Acadvl Acot7 Acox1 Adam20 Aggf1 Aldh1a1 Aldh1a7 Aldh1l1 Aldh6a1 Aldob Anapc10 Ang2 Dao Apoa2 Apobec1 Apoc4 Apoo Arhgap42 Arhgef5
Arsk Arvcf Asb7 Ass1 BC029722 Bcl2l1 Bnip3 Brs3 C430014O12Rik Ca3 Caly Cat Cbr2 Ccdc9 Ces2g Cln3 Clnkos Cmbl Cnn2 Col1a2 Cps1 Cpsf6 Crot Crybb3 Csmd2os
Ctbs Cyb5a Cyld Cyp2d26 Cyp2e1 Cyp4a12a Cyp4a14 Dbi Dcbld2 Dcph1 Dct Ddit4l Decr1 Defb6 Dipk2a Dnah11 Dnah2os Dpp4 Dut Echdc3 Efhd2 Egln3 Elovl5 Epb41l3 Ephx2
Etfa F13b Fabp1 Fasn Fbxo34 Fhl2 Fmo5 Fos Foxg1 Fto G6pd2 Gaa Gatm Gbp2b Gbp4 Gcdh Gfi1 Gins4 Glyr1 Gm9725 Gml2 Gnb1-ps3 Gpam Gpr31b Gpx5
Grip1os1 Gsta4 Gstm2 Gstm3 Gstt1 Gsx2 H1f2 H2-M2 Hamp Haus8 Hcrt Hgd Higd1a Hpd Hsd17b8 Iapp Idh3g Ifi204 Ifit2 Igh-V3609N Igk-V5 Igsf9 Igtp Iigp1 Il34
Inmt Itga1 Itga7 Itgb5 Itpa Jag1 Jag2 Kazn Mpp1 Klhl22 Klra7 Krt23 Krtcap3 Loxl2 Lrig3 Lurap1l Ly6d Bap1 Med21 Mgst1 Mmd Mmp8 Mmut Morn3 Mpc1
Msr1 MSZF81 Mtarc1 Mthfs Myh11 Myl2 Mylpf Naa38 Naaa Nacc2 Naga Nat8f5 Ndst2 Ndufaf7 Nfyb Ngfr Nudt12os Nup205 Or1d2 Pabpc4l Paox Pccb Peds1 Phka1 Picalm
Pik3r1 Pkp4 Polr2k Ppil1 Prdx6 Prelid2 Prr27 Prrg1 Prxl2b Ptges3l Pus10 Qdpr Rarb Rgs19 Rilpl2 Rmdn3 Rnf186 Rpp30 Rps24 Rwdd2b S100a1 S100a6 Sardh Scd1 Sdk2
Sec14l2 Selenbp1 Selenbp2 Senp3 Serpinh1 Shmt1 Skap1 Slc25a26 Slc27a5 Slc38a3 Slc43a3 Slc67a1 Slirp Slit1 Slitrk1 Smpdl3b Snap23 Snhg5 Sntb1 Spdl1 Sqor St8sia6 Stk38l Stxbp2 Sult2a8
Tac1 Tas1r3 Tas2r103 Tcaf2 Tdo2 Tgfbrap1 Tgm2 Tm7sf2 Tmem254 Tmx2 Tnnt2 Tpm2 Trav7d-4 Tsen54 Ttll7 Tuft1 Ubd Ugt2b1 Upk2 Vav1 Vmn1r52 Wwc1 Xirp2 Zfand4 Zfp382
Zfp748 Zp3r

Down-regulated or lower (323):
Igk-V28, Caml, Tmem147, Serpinb9b, Arpin, Phf23, GM19396, Or7a37, Msmo1, Angptl4, Cacnb2, Cebpb, Plscr2, Pip5k1a, Myh9, Clec4g, Ppp2r3d, Atp11a, F11, Trex1, Tgif1, Rnf41, Arl6ip6, Plscr3, Blvrb,
Epha2, Lrrc4, Ppp1r15a, Cimap1a, Pan3, Ppef2, Fmnl2, Stat4, Rabif, Tollip, Nktr, Samhd1, Bloc1s1, Pdxp, Mesp2, Rab19, Pan2, Bcan, Gyg1, Ubr4, Clca1, Xrcc5, Nedd4l, Bmi1, Gnb5,
Rybp, Dusp1, Snord13, 4930500A05Rik, Icam1, Asb12, Strap, Klhdc4, Slc44a3, Lyve1, Cxcr2, Snx20, Fgfr1op2, Atp6v1h, Moap1, Sec11c, Herpud1, Nfkbiz, Cd40, Stpg3, Tex101, Rsrp1, Saa-ps, Pnpla6, Zc3h12a,
Etfdh, Mrps12, Lrp1, Ssr3, Ptprr, Or13c7d, Ylpm1, Hs6st3, S100a4, Dbp, Hspa2, Nherf2, Lmbr1, Ap1m1, Lbx1, Igkv16-104, Cdh1, Pdlim3, Ptprn2, 9130214F15Rik, Calr, Rab3b, 4930455M05Rik, Pdia4, Ero1b,
Zim1, Slc25a37, Slc17a5, Hpf1, Pygl, F5, Pxmp2, Atp8b3, Timmdc1, Pkmyt1, Slc4a1ap, Capn1, Sdr39u1, Rpl10a, Lhfpl4, Impact, Fbxl3, 9130017K11Rik, Pde1a, Isca1, Cxcl2, Dnmbp, Tial1, Clk4, Tesk1,
Plk3, Traf3, Slc50a1, Egr1, Nbr1, Npy1r, Rad51b, 3100002H09Rik, Akap8, Atg7, Aqp5, Mycn, Airn, Pias2, Nckap1, Lama3, Tmem97, Lfng, 2900052L18Rik, Taf8, Clu, Pappa, Guca2b, Fetub, Pierce1,
Btc, H2ax, 1700054A03Rik, Sgms2, Slc11a2, Cmpk2, Bcl11a, Mak, Ksr1, Ddx18, Traf4, Errfi1, Flg, Dnajb9, Nsf, 5730510P18Rik, Tpra1, Cldn6, Saa3, Plaur, Orm1, Krtap12-1, Tex30, Etv6, Syap1,
Rprd2, Map3k8, Csf2ra, Myadml2, Rab12, 4930545E07Rik, App, Fst, Cenpv, Cish, Grm5, Cnnm2, Neat1, Cxcl16, Katna1, Krt86, Mex3a, Atp2a1, Slc35b1, Bscl2, H2-M3, Foxq1, 2410006H16Rik, Copg2os2, Cdk5,
Btg1, Agtpbp1, Saa2, Napb, Sphk2, Trnt1, Atp6v1c1, Slc34a2, H2-Q5, 1700108I11Rik, B4galt6, Krt85, Hmga1, Msmb, Ahsg, Vamp1, Camk4, Cth, 2310043L19Rik, Cramp1, Phlda1, Supt4a, Rev1, Swap70, Slc1a5,
Mafk, Bex3, Pex11a, Adam18, Dnajb3, Mfn1, Spp1, Sgpp1, Pcna, Ly6g6e, Igf2r, Map2, Cftr, Arhgef1, Glycam1, Cyp2a4, Sertad2, Nop56, Clic1, Hsd17b3, Prss1, Ltv1, Sprr2a1, Cd19, Tbc1d1, Gnal,
Btrc, Pdia6, Gpalpp1, S1pr3, Fabp5, Apoa1, Hc, Ogn, Adrb2, Or10p22, Bod1l, Stx1b, Eif3l, Nmt1, Capns1, Traf6, Reep3, Wfdc1, Mtx1, Syt13, Pou3f2, Slc26a6, Hyal2, Myo1b, Aqp2,
Nipal1, Or51a5, Paqr8, Hsp90b1, Esf1, Scnn1a, Fkbp5, Pias4, Scara5, Cxcl10, Cfi, Hgsnat, Rsad2, Wsb1, Stk10, Hpcal1, Apoa4, D730050B12Rik, Usp46os2, Hoxb13, Ccl4, Glce, Ddx39b, Zfp108, Scamp3,
Ccr1, Hyou1, Il23a, Vill, 1810056I18Rik, Msi1, Jkamp, Huwe1, Slc29a1, Lsr, Cd63, Hspa5, Eea1, Twsg1, Slc22a12, Faim, Lonp1, Ttc5, Arf2, Trim25, Psg17, Ska1

Gene list: Met knockout mouse GSE4451 sample 2000
Study: GSE4451
